# ALK knockdown 96h A549

Organism: Homo sapiens
Source: Enrichr library L1000 Kinase and GPCR Perturbations
Set type: genes differentially expressed after knockdown, knockout, mutation or overexpression of the named gene
Resource: https://clue.io/

Up-regulated or higher (300):
SP3P, SIRT4, DLGAP1, RNF17, RASGRP2, SRF, KRT37, ADAMTS6, AFDN, LANCL2, OLIG2, TTC9, SEC22A, MKRN3, NRL, DOCK9, NTSR2, CT55, ZNF335, KDM4A, KCNJ9, PPP4R4, PSORS1C1, TAF1A, ZFR2,
KLK14, IQSEC2, SMG8, SAP130, SUGP1, GNB5, BAG5, TMEM8B, PLCB1, PCDHB17P, RARS2, TBX6, RIMS2, TRPC5, MAML3, GRM5, HPCAL4, TRMT1, ZKSCAN3, TNNI3K, GJA5, TRIP11, SUPT20H, TECTA, AMBRA1,
CRHR1, RXFP3, CRTC1, MIR9-1HG, IQCK, MMP26, DNASE1, IFNA6, GH2, RIC3, GOSR2, ASTN1, PDCL, NCAN, SSTR3, ZIC4, CACNA1G, ZRSR2, RNF6, KIAA1654, ITSN2, DLX4, LCOR, DNAJC28, GRIA1,
LAMB4, N4BP2L2-IT2, GDAP1L1, LOC441204, DTNA, FAM204A, PPP4R3B, CDADC1, KREMEN2, GNAZ, CD22, PITX3, BAGE, ETV2, AICDA, CFAP410, MOK, KRTAP5-9, DRD4, RNF25, DLG1, PAK1, RAD21L1, C5AR2, KLHL18,
NOVA2, OR1D2, HYDIN, C17orf75, MAGEC2, PRKAG2, PHEX, GP9, KRTAP4-7, ANKRD26, GUCY2F, BLZF1, CACNG2, ZNF112, HDAC6, GPR173, AKAP8L, CEP41, CD2BP2, H4C7, EPS15L1, OMG, CD68, IGH, CYLC1,
SHC3, ADRA1A, ASB1, RAB3GAP1, CACNA1B, CDH20, POLR1C, CBLL1, VPS50, SAA3P, CEACAM21, OTOF, BBS9, DNM1, RPL8, MYCL, WRNIP1, CLDN11, WDR59, FNDC4, TAOK2, TIMP1, RASL10A, PEX16, ASIC2,
PEX3, USP27X, TBR1, KEAP1, TAF1C, CNR1, ACVR1, IRGQ, PRDM9, CORO7, LOC100130354, AVPR1A, GRIK1, ZNF174, NGDN, KISS1, SLIT1, ADAM18, MAGEL2, ZNF324, GOLGA8G, ZCCHC14, PPP2CB, CCNT2, PAX7,
TRGV5, KRT38, GDF11, ZNF280A, CDKL3, MC3R, DKFZP434A062, CCDC30, PCDHA6, GPR75, EPHA5, TRBC2, TRAF6, SLC25A42, CACNG3, PDPK1, ABCD1, DDX27, OR2J2, FBXW10B, DDO, LAMC3, GRIK4, XIAP, RRAGB,
GLRA1, MAU2, AQP2, NPFF, PRDM13, ADCYAP1R1, CDK5R2, OR7E24, TFIP11, B3GAT1, L3MBTL1, ITGA9, URB1, SIGLEC8, TMSB10, IFNA2, NEK11, SACK1E, SCAI, IST1, ESS2, MZF1, GNGT1, KIF17, GPR12,
BMP3, NECAB2, WSCD1, PML, GUCY1B2, TPT1P8, KCNJ4, NEUROG1, MYO7A, BRINP2, STX11, UBE2I, BAIAP2, KLHL25, ALK, MEAK7, BLCAP, SCNN1D, SULT1A2, HRH2, WSCD2, SNRNP35, BAZ2B, OR2H2, GAD2,
PCDHA3, CDH9, NHLH1, TMEM59L, TUBA1C, TIMM8A, ZNF710, CCDC93, FUBP1, PSG1, VPS53, SMIM2, KIAA1549L, LOC400084, LOC100093698, ATF7, EXTL3, LOC730227, NDUFAF5, OR1F2P, CABP1, KRT75, GDF9, SLC6A20, GCKR,
EXOC7, RHBDL1, HERC4, LOC79999, CEBPB, DPP6, SHANK1, EPS8L1, CMKLR1, IL36R, MTRF1, EIF2B5, CDK8, KNOP1, SEZ6L, VPS16, DBF4B, KANK1, NFKB2, MIP, KLHL35, GPR45, CCIN, WNT1, RGS7

Down-regulated or lower (300):
A4GALT, ABCG4, ABI2, ACADS, ACHE, ACRV1, ACSM1, ACTL7B, AGFG2, AHCYL1, AKAP4, ALG12, AMN, AMOT, ANK1, AOC4P, APOF, AQR, ARHGEF16, ARSB, ATF7IP, ATG10, ATP1B4, AURKB, B3GNT1,
B4GALNT1, B4GALT3, BMP2K, BRF1, BTN1A1, BTNL2, C1QBP, C2CD5, CA5A, CACNG5, CAT, CCDC134, CCDC28B, CCDC9, CD8B, CDK16, CDK2, CDK4, CDKL2, CDT1, CENPM, CFAP70, CHAF1A, CHRNE, CLCN5,
CNGB1, CNGB3, CPNE3, CRYZL1, CSN2, CYP20A1, CYP2A7P1, DCAF11, DCLK2, DCLRE1B, DEFB126, DHODH, DIO3, DNAJC16, DNAJC4, DUS1L, DYM, DYRK1A, E2F1, EDEM1, EEF1B2, EEF1G, ELK1, ENOX1, ENTPD2,
ENTREP3, EPB42, ERCC4, EXD3, FAABTP, FASN, FBXO24, FEV, FGF17, FGF22, FGF23, FHL5, FOXD2, FOXJ2, FOXRED2, FSHR, G6PD, GART, GIPR, GLUD2, GMCL1, GNAT3, GPLD1, GPR137, GPR32,
GRIN2C, GRM8, GSN-AS1, GTSE1, GUCA1B, H2AJ, H2AX, H4C1, HDGF, HFE, HMGB3P1, HNF4A, HNRNPUL1, HOXA3, HOXA6, HOXD9, IBA57, ICMT, ID2B, IGHG1, IHH, IKZF4, IL3, INCENP, IRGC,
IRS4, IVD, JMJD7, KCNAB3, KCND1, KDELR1, KDM4D, KHK, KLHL22, KLK15, KSR1, LBX1, LHX5, LIFR, LIG3, LILRB3, LINC00474, LMF2, LOC100287483, LOC100294145, LOC254896, LOC440792, LOC80054, LPA, LPAL2,
LSM12, LYZL6, MADCAM1, MAGEA8, MASP1, MATN1, MBTPS2, MCM3, MIA2, MKRN2, MNX1, MOGAT2, MOS, MPZ, MSH4, MSH6, MTARC1, MTHFR, MTMR8, MTSS2, MVK, NAGLU, NAT8B, NCAPH2, NCLN,
NCR1, NDUFA9, NFX1, NKX3-2, NOX3, NPHP4, NR6A1, NSD1, NUDT7, NUP188, NUP205, NUP93, OCLM, OPRM1, OR1A1, OSM, PCDHA2, PCNX1, PDE3A, PDHA2, PELP1, PEX10, PHGDH, PHKA2, PHTF2,
PRDM5, PRKAA2, PRKN, PRO2964, PROP1, PRSS23, PSMB6, PTCH2, PYCR1, RAB28, RAC3, RAD51, RDH8, RFX3, RGS11, RHBDD3, RPL19, RPL23AP53, RPN1, RPS14, RPS27, RPS29, RPS3, RPS6, RSU1,
RXRB, SBF1, SCAF11, SCN11A, SCN7A, SEMA4G, SFRP5, SGCD, SH2D3C, SHMT1, SHOX, SIPA1L3, SIX5, SKP2, SLC16A3, SLC1A5, SLC22A1, SLC2A11, SLC35A2, SLC5A12, SLC5A4, SLC66A1, SMO, SNTB2, SNX29P2,
SPAG7, SPG21, SPHK2, SPINT3, SPN, SRPK1, SRRM1, SSTR1, STMN3, SUPT16H, SYDE1, TAAR5, TAB1, TAF9B, TAT, TCP10L, TEX13A, THOC5, THUMPD2, TIMM17B, TNFRSF9, TNP1, TNPO2, TNS4, TOMM40,
TOP3A, TOPBP1, TRAPPC9, TRMT9B, TSR1, TTLL12, TTTY2, TUB, TUBA8, TYRO3, UCP3, UGDH, UNC45A, VAV2, VDAC1, WDR76, WNT6, XYLB, YWHAH-AS1, ZBTB22, ZC3H7B, ZDHHC24, ZFPL1, ZNF467, ZNHIT2
